UQCC5
Homo sapiens, CM4AI KOLF21J CRISPRi Gene Perturbation Atlas, Harmonizome

Up-regulated genes (265):
ITIH4 CLNK POSTN CNBD1 DBT CLDN9 PDYN AP5M1 SUSD2 RAMP3 UCP1 ASPA FAM167A PSORS1C1 PAQR3 CCDC9B PLEKHG7 MYH15 POLR1C SPATA22 ATP5F1C MMP20 AZU1 RBM24 CD164L2
PIAS4 ATP1A4 SIRT5 SLC27A4 POU4F1 LHB MR1 SERPINE3 CCL17 DRC3 EVPLL RASSF5 PRAP1 DGAT2L6 TMIE FXYD2 TWIST1 KCNA5 ITGA11 RLF ZNF431 HIPK1 NUTM2A APOBEC1 CX3CL1
VAMP1 DYNC1I2 MRPS33 SULT2A1 SPCS3 RSPO3 C2CD4C ARHGEF38 ADGRG3 MAEL ZNF615 FCGRT GABRG1 BTNL2 RHOJ DUXB TSGA10 HOGA1 MAGED4 NIPSNAP3B UPK3B PINLYP PNOC OVOL3 ZNF534
DAGLA THRSP ILKAP NME4 IRAG2 GART CSMD3 PSG9 E2F3 ADAMTSL5 RP1L1 PTH1R F2RL2 LGALS7B RFTN2 ADAT2 PLA2G2A BTC UNC13C TTR LGALS12 TMEM132E HNRNPUL2 TAS2R60 ATG14
GIPC3 RPS3A HTR6 TSKS KCNIP2 IRS4 VXN LRIT3 OSTN TMC7 KIF22 RFPL2 MGAT4A MEIG1 AKAP12 REST DHH SMIM47 SLC25A45 ZSCAN4 ALAS1 EXT2 KCNA7 ACKR3 FADS6
MS4A4A MAPK11 ASCL3 GPRC5A LRRC75A NPC1L1 RNASE6 KRTAP13-4 CLPSL1 PLIN1 LCN2 TAB1 GNRHR MALRD1 COL19A1 LST1 BET1 DNASE2B GLB1L HES7 SIX3 PTP4A1 ALKBH4 GRTP1 PRRC1
RSRC1 GPR20 SOSTDC1 PMP2 EFCAB14 KCNF1 NACA2 CYP4F12 FAM107A OSTM1 MAL2 IL11RA ARSA FNDC9 LOC122526780 LRRC56 CXCR4 SOX15 PLAC8L1 ZNF816 HMGB4 C1QTNF5 ALG12 BFSP2 TUBB8B
IL21R ANKS4B ANO3 SLC34A3 RABL2B FZD1 PPM1D NXPE1 OR6J1 S100A14 DNAAF6 ZC2HC1B DERPC PRAMEF33 TCF21 CFAP65 UFSP1 METTL24 TMEM17 CFAP119 NLRP6 UNC5CL SULT6B1 ETV7 PITX3
REP15 DNMT1 ZNF607 FAM151A HAP1 KRT86 USP51 HMGCLL1 NMB PCDHB12 PADI4 ID3 SLC28A2 LY6S PLAUR EPX CCNB3 SMPX FSHR SLFNL1 HPR COL14A1 ANKRD13D RPL35A TFEB
PRAF2 SGCG CCDC34 C19orf38 CACNG3 FAM13A AIP GOLGA8N ZNF774 RGSL1 NMU DAND5 ASB12 GALNT15 TVP23B SCGB2B2 RIN1 BTBD19 CATSPERD PCDHGA2 ELAVL2 MGAT4D SP5 SLAMF7 CLCNKA
FSCN3 KCNC2 ARMH1 SMIM5 ANXA8 IL1A S100B PROX2 KCNJ2 CLCNKB STXBP1 TCEA3 TSPAN1 SIM2 GNAT2
